# ESR1 (DataSet_03_068)

Organism: Homo sapiens
Source: KnockTF
Method: differential expression after knockdown or knockout of a transcription factor or cofactor; direction is not given

Most changed genes, in the source's order (500):
AGR3, ASCL1, PSMB8, SCUBE2, SYBU, AGR2, CMPK2, IFI44, IFI27, BST2, ATP6V0A4, TRIM16, RSPH1, HMCN1, FGF13, SAMD9, KLHL13, CALCR, NCKAP5, C6orf141, RAMP3, APOD, NDP, TAF1D, RAB31,
HOXC6, WIPI1, UBE2L6, TTC39B, TFF3, LGALS3BP, BCAS1, EGR2, FHL1, OAS2, ESPL1, ABCG1, STARD5, CAV1, ZNF468, DORIP1, KLK11, KRT6A, CDCA7L, IFI44L, NELL2, IGF1R, MNS1, MBOAT1, HES4,
APOLD1, VTCN1, TMEM123, ELAPOR1, SASH1, SERPINA5, UBE2S, MORN2, TMEM170B, GGA3, TMEM87B, GABBR2, SOD2, SOX2, CDC45, FOXM1, EVL, SULF1, GPX3, COL3A1, DDX11, H1-10, CCR3, BIRC6, CELP,
TMCO1, ZNF480, ZNF703, GPR65, NEK2, MYO16, ABCA12, PPID, ASPSCR1, S100A2, CTRL, IFITM1, MSMB, IFIT3, UGT2B15, HCP5, UPK3A, HEATR5A, G3BP2, ERO1B, CENPE, CTSD, UGDH, TBX20, CCDC28A,
BAK1, GBA2, OSTM1, MAP4K3, MUCL1, FREM2, TROAP, MIR34A, AKR1C3, RLN2, CDT1, ID1, CLSTN1, PCYOX1L, KIF15, HDX, MACC1, CUEDC1, AGL, C1orf210, ZNF260, C1orf226, ERC2, ELOVL4, SLC7A5,
HSH2D, PTGR2, ISG15, SYTL1, IGFBP2, PHYH, NFKBIZ, RABGGTA, NDRG4, ISL2, AURKB, BCL6, TK1, BMP2, XAF1, MCM7, SRFBP1, DDB2, GHDC, SLITRK6, GIMAP2, KIF2C, RRP15, OSCP1, TMEM65,
H3-3A, C14orf132, SOX3, PKIA, PKIB, CDCA4, SERPINA3, YPEL3, ZNF267, CNOT3, CHUK, DEPDC1, RBM3, SDC4, MYB, FLRT3, ULK1, VPS37B, ZNF217, CDC25C, CNNM3, GNG10, CRY1, HAPLN1, EDIL3,
SCNN1B, MIGA1, CEACAM6, CTSH, ZBTB9, RASL11A, CDCA8, FOXI1, POLE, SPINK4, PREX1, MLKL, USP35, USP18, PKD2, INO80B, MCM5, SYT1, NRM, IFIT1, PLEKHH1, CDCA5, TMPRSS4, FNBP1L, HLA-B,
WNT2B, MAP3K21, PLEC, ASF1B, SGO2, ZCCHC9, SPAG5, CHST8, POC1A, OTUD6B, NBEA, GPATCH3, NCAPH, KLK6, GEMIN5, ACAP3, TFF1, RELB, LOC154872, LAMC1, COMMD8, GTSE1, PLBD1, BIRC5, AP2M1,
FPGT, KRTAP4-5, RPS24, CCND1, MARK2, GAB2, CDCA3, USP8, LYPD6, SEMA5A, F2RL1, DHCR24, PDE1A, PPP1R15B, PDZD8, ZP4, PMAIP1, DNAJB6, ATP2A3, SOCS2, MKI67, BCKDHB, PLXNA3, REEP3, LRRC10B,
CCNO, RBM24, FAR1, UCP2, ARL15, H3C2, CA2, DYNLRB2, CENPA, GADD45A, TRIM24, RERG, NMI, SERP1, HJURP, CPSF2, CCPG1, GHR, DTL, RAI14, TGFBR1, PSRC1, PIBF1, RORC, PTTG1,
LRSAM1, TMEM267, GFRA1, RTP4, CHTF18, LGALS9, MUC1, RUSC1, ZNF432, PHF19, ZNF687, SH3BP5, SLK, AMD1, NDC80, MBIP, IRS2, LRRC8A, NCAPD2, ARHGEF16, TAB1, PRC1, POLD1, LPCAT1, NPNT,
CYFIP2, GPR20, RFK, PPM1B, RET, GRB7, SPATC1, TPX2, COXFA4L3, ZNF738, SEC61A1, SEMA3C, KCNS1, RPS6KC1, SLC1A5, ZNF616, TMOD2, YBX2, FANCG, REM1, MRPL19, KIF20A, PLEKHO1, RBAK, HLA-C,
NYNRIN, NAALADL2, SAC3D1, OSR2, PRIMA1, PPIL1, SLC25A43, INPPL1, TACC3, AMIGO2, FANCI, GAS2L3, LRFN5, CPLX1, NIPSNAP3A, P2RY4, GNE, ZP1, USP20, IRF7, GBF1, MORC4, CERK, NPHP3, GNB1,
SPATA31G1, ARL5B, ZDHHC17, GPC6, APRG1, PPM1K, UFM1, SUCLG2, TNFSF10, HS2ST1, LIMA1, TOP2A, ZNF530, CEACAM5, ATG13, LIN7A, BTAF1, CXXC1, ZNF282, MCM2, NPDC1, TTC8, DUSP4, PLD3, CCNG1,
ENPEP, CXCR4, TCIRG1, LCN2, EGR3, SLC1A1, RDM1, GNA14, PKMYT1, PANK1, UPP1, TH, KCNE4, REPIN1, NR4A2, GTF2F2, PHF13, NAT1, SP6, HOXA1, ZBTB2, MPST, VPS13C, MDC1, MLF1,
KCNJ8, PNPLA4, FEN1, CRYBA4, FOS, SCARNA15, TGIF2, ZNF583, PRR14, BLTP2, PPP1R14C, NOC3L, ID2, BTG2, NAGS, SYNPO2, SLC16A9, TBL1Y, MED22, MYBL2, ZNF304, ADAMTS4, PSCA, GAL, CARNMT1,
WDR6, EMB, BEX2, LYN, SLC37A4, YTHDF3, TRIP13, ZNF35, SGSM2, UBE2C, TMEM140, PMS2P2, GNB2, PLK1, EIF4G1, TRIM38, KIF22, GKN2, ARHGAP18, FBXW4, DLGAP5, LGR6, PDPR, NKX3-2, ESAM,
NUBPL, EIF2S3, YARS2, TSEN2, ATL2, SESN2, RAMP1, PIGW, SHMT2, CDC20, PARP12, CDCA2, PHAX, ARRDC4, FLT3, ATRNL1, POR, ST6GALNAC2, SOCS6, CCDC92, CXXC5, RGS3, MEIG1, H2BC17, KIF4A,
PRELID2, INHBB, NUP43, ADD3, CCNYL1, SLC20A2, CRELD1, NSF, NUF2, ZNF268, AHCTF1, STX1A, CYP2W1, ACSS3, C4orf36, PBK, BMPR1B, JUN, ZNRF1, EOLA2, GORAB, RGS22, PIK3R6, EPHA7, RNASEH2A
